IKZF2 (DataSet_03_397)
Homo sapiens, KnockTF

Method: differential expression after knockdown or knockout of a transcription factor or cofactor; direction is not given

Most changed genes, in the source's order (500):
MUC16, NUAK1, EHD2, PAPPA2, ITGA9, PTPN21, PLEKHA6, COL25A1, RXFP1, PLXNB3, COL5A1, UMODL1, NTRK3, MTMR7, SORCS2, WWC1, HMCN1, PRLR, PROX1, FIGN, COL7A1, IRS4, DNM1, ANTXR1, LIMCH1,
SH3BP4, KLK4, TRHDE, SEMA3E, B4GALNT4, EGFR, HR, HEATR4, FGR, CHST1, GDF10, FMOD, STAB2, TBC1D26, IGSF22, RHBDF1, H3C2, SSPOP, DBIL5P, WNK4, SLC5A1, SEMA3F, MYO5B, POU6F1, TSPAN9,
INSL6, RPL31P11, NDRG4, OPCML, SEZ6L, ADCY10, LRRK2, AQP7, CNGA4, PPM1H, PAEP, DGKI, KIF17, RCOR2, SLC36A3, DOK5, OBSL1, DNALI1, SLC12A1, ST14, IGF2, NPAS2, COL19A1, DSCAML1, L1TD1,
MDGA2, ABLIM3, CALB1, KLHL4, HFM1, PDE2A, MCTP1, SEMA3G, CD160, LEKR1, ALDH1A3, SOX6, CYP4F2, DPYSL4, DNAH17, DTHD1, CYP24A1, KCNT1, OTUD6A, FPGT-TNNI3K, SLC4A9, BCL2L10, SCNN1B, LRP4, ZSCAN18,
GLDN, LYPD6B, ZNF474, WLS, HLX, STEAP1, LHX9, COX6B2, ONECUT2, KCNH8, LCA5L, RAPGEF3, LGR4, ZNF462, UBD, TNC, SGSM1, SORCS1, SLC35F4, SEC16B, BPESC1, NRG2, DBIL5P2, BMP3, PTPRD,
GABRR3, FBXO40, ESPNL, IL21, OLFM1, FCRL3, KRT73, FKBP6, NMU, PLA1A, ELFN2, RPA4, WBP11P1, POTEH, SLC34A2, SLC40A1, CAV1, DBNDD1, RNF217, CHRM3, FBXL13, ANKRD53, MEX3A, PRSS8, TYROBP,
B3GNT6, LDB2, HMGCS2, GPR161, NCF1C, CTHRC1, POU2F3, LRRTM3, CFAP96, GUSBP3, CSF1R, NOSTRIN, NOTUM, CLEC3A, GRIK5, FRMD5, DCHS2, TMEM132B, PGC, CCL2, PARVA, ERBB4, PCDH18, BAGE2, ADAP2,
DACT1, FHAD1, SLCO1A2, CPNE9, SLC8A2, CXADR, CCR3, KIF7, ST6GALNAC3, MYH16, APOA1, C20orf202, THBS4, SLC45A1, GFRA2, TMPRSS2, LTBP1, B3GNT8, SNORA72, RNASE4, COL6A5, CRHR2, RHOJ, VWA3A, GRIN1,
PPP4R4, PMP22, AQP1, SH2B2, SPARC, H2AC17, COL8A2, ACSS3, ZNF662, CHST3, ARHGAP44, WNT10A, CDK14, KALRN, PDE10A, EPAS1, HPCA, HSPA6, ATP9A, DOC2B, JPH4, CLCN4, ENTPD3, RGS13, CLMN,
APOA2, CHADL, PTGDR, MUC13, TBC1D16, WWC2, CFAP90, AFAP1L1, JPH1, ZNF560, COL6A3, TMTC1, CCN6, H2BC17, ITPK1-AS1, SNORA68, WASF3, EPO, DOCK1, DRC10, PCDHGA1, PDGFRA, GPR88, SSX7, ATP6V0A4,
IL17RE, CYP2F1, SEC14L3, GAL3ST2, TUBA3D, FLT4, CDC42EP4, FLRT2, SPATA3, TM4SF18, FHOD3, MIR3939, RACGAP1P1, HORMAD2, TBC1D3C, KIAA1614, DGKB, MIR548AA2, ROBO1, TMPRSS5, MMP2, SPMAP2, CYTH3, CYP27A1, AMN,
ITGB5, FRRS1, ETV5, FBP1, PNCK, UGT2A1, TEKT3, GALNT13, HEPACAM2, OR6B1, FBXO16, AMY1B, TYRO3, IHO1, LAMC1, IL5RA, SCN3A, SLIT1, OXT, FAM66E, GFPT2, PWRN1, SLC9A4, KLHL13, RAPGEF4,
CLEC4E, SLC16A11, DGKG, GLI3, OR5B2, RNF182, SYCE1, SNAP25, INSR, TMEM144, IGLON5, CRACD, IRAG1, ZNF229, SNORD117, ZNF534, DHRS2, GLUD2, PRDM14, SPARCL1, WDFY3, FCGR1BP, PREX2, PKLR, SLC7A8,
CLEC18B, SPRED1, CHAC1, KHDRBS3, ADAM11, TMEM88, RRH, FREM3, SYCP2L, NRCAM, KEL, CAGE1, GDPD2, PRSS2, OR11A1, SCG2, STC1, PLOD2, OR2L3, PLEK, XCR1, LIN28B, RAPH1, KLK5, CDC42EP1,
SLC22A4, FNDC1, RNF138P1, LMAN1L, C3orf49, CYP2C19, VSNL1, ZNF467, VTN, CADM4, MEIS1, C4orf17, ZNF385D, MMP23B, NRIP2, CACNA1C, SNORA78, CHCT1, MIR939, HAR1B, ADAMTS18, GRM5, TMEM132A, LSAMP, FJX1,
SBF1P1, SLC39A5, LRRC4B, DLL3, SNCB, VEPH1, CCDC110, CLEC18C, MPV17L, TMEM150C, ZP1, GRIK2, MCHR1, SLC13A3, FAM181B, ALK, EGR4, PDE5A, CHST15, ALPK3, GOLGA8IP, SNORA54, GPRC5C, PCDH15, OR2J2,
CCDC149, FFAR1, ENPP5, FSCN3, MUC4, PTGS1, GSG1L, CSRP2, PTTG2, CLCN1, FOXD1, NANOGNB, WNT3, MYLK, GPRC5A, CPE, C1QTNF9, AKNAD1, KRTAP5-10, YPEL4, PROM1, C7, CALHM3, SCNN1G, SAA2,
LONRF3, DLGAP1, KIAA1217, IL17D, RPL23AP32, CCDC80, BNC2, SPSB4, HK3, OVOL1, IL1A, C8orf74, PDZD4, B3GNT4, TMEM145, TP53AIP1, SPATA18, B4GALNT3, DLX4, CXCL9, CLEC18A, AOX2P, RGPD3, CGNL1, LY86-AS1,
EGR1, PRRT1, SH3PXD2B, MAFB, SERHL, SRSF12, TOX2, IGFALS, AVPR2, RELN, NCAN, GOLGA8G, SAMD7, SLC11A1, CADPS, ADAD2, TNNI3K, NDST1, RIN1, CCL4, GULP1, CLDN14, TAS2R20, RCN3, MST1R,
F2RL1, SLC12A3, SCML1, NLRP11, SLC19A4P, TSPAN7, DCST1, PPARG, FRMD1, CCL3, H1-5, FMR1-AS1, ACHE, KBTBD12, ALOX15, ACSBG2, PIH1D2, ANTXRL, COL4A5, PCGF2, CACNA1E, NRG4, ABCB1, GPR141, CSMD2
